# CRCGN014_HEPG2_24H:E20

Organism: Homo sapiens
Source: Harmonizome dataset Carcinogenome Chemical Perturbation Carcinogenicity Signatures
Set type: small molecule perturbation
Association: gene-small molecule perturbation associations by differential expression of gene following small molecule perturbation
Measurement: gene expression by L1000 assay

p,p'-dichlorodiphenyl sulfone 40.4 um perturbation at 24 h in HEPG2 (Carcinogenome)

Increased expression (22):
RPP38, UBQLN2, ADGRE5, TBC1D10C, MAP7, HERC6, GPATCH8, CARMIL1, GATA3, PIH1D1, PEX11A, INPP4B, STK10, CIAO3, IKZF1, CCDC92, BPHL, ANO1, DCUN1D4, PRR15L, ICAM1, ZNF589

Decreased expression (26):
CNDP2, POLR2I, YTHDF1, PLK1, TLR4, MRPS16, CHMP4B, ITFG1, TM9SF3, TBCB, FBXL12, PKIG, CAPNS1, HMG20B, CDC20, SYNGAP1, COX6B1, GDF15, CD320, ADI1, HSD17B11, IARS2, SPRR1B, MAPK13, TMEM147,
DNAJA3
